CPC006 RMUGS 6H-curcumin-48.0
Homo sapiens, Enrichr library LINCS L1000 Chem Pert

Set type: genes differentially expressed after treatment with a drug or compound
Resource: https://clue.io/

Up-regulated or higher (52):
- ALDH18A1 (aldehyde dehydrogenase 18 family member A1)
- TDP2 (tyrosyl-DNA phosphodiesterase 2)
- MTCL1 (microtubule crosslinking factor 1)
- CDK10 (cyclin dependent kinase 10)
- RNF34 (ring finger protein 34)
- DPT (dermatopontin)
- BMP15 (bone morphogenetic protein 15)
- RRP1B (ribosomal RNA processing 1B)
- HSP90B1 (heat shock protein 90 beta family member 1)
- ADH5 (alcohol dehydrogenase 5 (class III), chi polypeptide)
- ARID5B (AT-rich interaction domain 5B)
- PNLIPRP2 (pancreatic lipase related protein 2 (gene/pseudogene))
- CBLB (Cbl proto-oncogene B)
- WASHC3 (WASH complex subunit 3)
- AKT3 (AKT serine/threonine kinase 3)
- GGCX (gamma-glutamyl carboxylase)
- RARB (retinoic acid receptor beta)
- HNRNPH2 (heterogeneous nuclear ribonucleoprotein H2)
- IPO7 (importin 7)
- DICER1 (dicer 1, ribonuclease III)
- DR1 (down-regulator of transcription 1)
- ODF2 (outer dense fiber of sperm tails 2)
- ZNF586 (zinc finger protein 586)
- ASPH (aspartate beta-hydroxylase)
- IL17RC (interleukin 17 receptor C)
- HSPG2 (heparan sulfate proteoglycan 2)
- IGHM (immunoglobulin heavy constant mu)
- HNRNPL (heterogeneous nuclear ribonucleoprotein L)
- KCNA2 (potassium voltage-gated channel subfamily A member 2)
- RHOG (ras homolog family member G)
- PPAN (peter pan homolog)
- TEDC2 (tubulin epsilon and delta complex 2)
- P2RX5 (purinergic receptor P2X 5)
- HSPH1 (heat shock protein family H (Hsp110) member 1)
- LAGE3 (L antigen family member 3)
- CDK16 (cyclin dependent kinase 16)
- INVS (inversin)
- PTK2B (protein tyrosine kinase 2 beta)
- IFT81 (intraflagellar transport 81)
- HUNK (hormonally up-regulated Neu-associated kinase)
- RFNG (RFNG O-fucosylpeptide 3-beta-N-acetylglucosaminyltransferase)
- ELK4 (ETS transcription factor ELK4)
- RREB1 (ras responsive element binding protein 1)
- TADA3 (transcriptional adaptor 3)
- ADSL (adenylosuccinate lyase)
- NREP (neuronal regeneration related protein)
- ASRGL1 (asparaginase and isoaspartyl peptidase 1)
- RITA1 (RBPJ interacting and tubulin associated 1)
- ATP8B2 (ATPase phospholipid transporting 8B2)
- IGFBP1 (insulin like growth factor binding protein 1)
- WASHC4 (WASH complex subunit 4)
- EIF2B3 (eukaryotic translation initiation factor 2B subunit gamma)

Down-regulated or lower (54):
DHTKD1, ANGPTL2, ALOX5AP, CNDP2, DDAH1, RUVBL1, ST6GAL1, SPAG7, BUB1, BMP3, ARHGAP25, EIF4A1, ANAPC5, SORBS3, ARPP19, FBXO11, ATF6, CCKBR, CYP2A7, KIF14, DBI, CDK7, FNDC4, EED, TALDO1,
CLN5, PPP1R17, NRF1, CDC25B, TANC2, AMDHD2, CYP4A11, ATXN7L1, CENPE, DPYD, FZD2, APBB2, PSMD2, RAB11FIP2, ACHE, PAGR1, SLC38A6, BEX4, ZNF821, ZNF83, PLPBP, GLRX, PSMD9, BRD4, HHEX,
STAT3, PAIP1, PRR5, PSMC6
